# NVP-BHG712_HT-29

Organism: Homo sapiens
Source: Harmonizome dataset Tahoe Therapeutics Tahoe 100M Perturbation Atlas
Set type: drug perturbation
Association: gene-drug perturbation associations by differential expression of gene following drug perturbation
Measurement: gene expression by RNA-seq

NVP-BHG712 perturbation in HT-29 cell line (Tahoe Therapeutics)

Increased expression (100):
- MYH14 (myosin heavy chain 14)
- KRT20 (keratin 20)
- ATP1B1 (ATPase Na+/K+ transporting subunit beta 1)
- SLC12A2 (solute carrier family 12 member 2)
- LOC102724023 (glutamine amidotransferase class 1 domain containing 3B)
- NDRG1 (N-myc downstream regulated 1)
- FOSB (FosB proto-oncogene, AP-1 transcription factor subunit)
- RPS3 (ribosomal protein S3)
- PTPRK (protein tyrosine phosphatase receptor type K)
- SYNE2 (spectrin repeat containing nuclear envelope protein 2)
- ABTB2 (ankyrin repeat and BTB domain containing 2)
- RPS12 (ribosomal protein S12)
- ACTG1 (actin gamma 1)
- NAALADL2 (N-acetylated alpha-linked acidic dipeptidase like 2)
- CYP3A5 (cytochrome P450 family 3 subfamily A member 5)
- FRY (FRY microtubule binding protein)
- LMO7 (LIM domain 7)
- POF1B (POF1B actin binding protein)
- PLOD2 (procollagen-lysine,2-oxoglutarate 5-dioxygenase 2)
- RNF213 (ring finger protein 213)
- PPP1R15A (protein phosphatase 1 regulatory subunit 15A)
- KRT18 (keratin 18)
- TRIB1 (tribbles pseudokinase 1)
- AHNAK (AHNAK nucleoprotein)
- IGF2BP2 (insulin like growth factor 2 mRNA binding protein 2)
- PDLIM5 (PDZ and LIM domain 5)
- SRRM2 (serine/arginine repetitive matrix 2)
- JUN (Jun proto-oncogene, AP-1 transcription factor subunit)
- LOC112694756 (uncharaterized LOC112694756)
- SERPINA1 (serpin family A member 1)
- BCAS1 (brain enriched myelin associated protein 1)
- ZSWIM6 (zinc finger SWIM-type containing 6)
- GMDS (GDP-mannose 4,6-dehydratase)
- INTS6 (integrator complex subunit 6)
- DIAPH2 (diaphanous related formin 2)
- TLE4 (TLE family member 4, transcriptional corepressor)
- KRT19 (keratin 19)
- ZC3HAV1 (zinc finger CCCH-type containing, antiviral 1)
- DST (dystonin)
- RASEF (RAS and EF-hand domain containing)
- B2M (beta-2-microglobulin)
- PDE4D (phosphodiesterase 4D)
- VEGFA (vascular endothelial growth factor A)
- MMP7 (matrix metallopeptidase 7)
- MUC5AC (mucin 5AC, oligomeric mucus/gel-forming)
- PRR5L (proline rich 5 like)
- PRELID2 (PRELI domain containing 2)
- GOLGB1 (golgin B1)
- SOX4 (SRY-box transcription factor 4)
- EXPH5 (exophilin 5)
- MACC1 (MET transcriptional regulator MACC1)
- TJP1 (tight junction protein 1)
- EEPD1 (endonuclease/exonuclease/phosphatase family domain containing 1)
- LMNA (lamin A/C)
- SAMD12 (sterile alpha motif domain containing 12)
- FOXP1 (forkhead box P1)
- SNTB1 (syntrophin beta 1)
- ARHGEF38 (Rho guanine nucleotide exchange factor 38)
- ANXA4 (annexin A4)
- ETV6 (ETS variant transcription factor 6)
- DDX5 (DEAD-box helicase 5)
- KLF5 (KLF transcription factor 5)
- RIGI (RNA sensor RIG-I)
- MAML2 (mastermind like transcriptional coactivator 2)
- GSN (gelsolin)
- TM4SF4 (transmembrane 4 L six family member 4)
- CLDN4 (claudin 4)
- HIVEP2 (HIVEP zinc finger 2)
- BPTF (bromodomain PHD finger transcription factor)
- AFF1 (ALF transcription elongation factor 1)
- MARCHF3 (membrane associated ring-CH-type finger 3)
- PGK1 (phosphoglycerate kinase 1)
- PKM (pyruvate kinase M1/2)
- PITPNC1 (phosphatidylinositol transfer protein cytoplasmic 1)
- FAT1 (FAT atypical cadherin 1)
- DNAJA1 (DnaJ heat shock protein family (Hsp40) member A1)
- IFIT2 (interferon induced protein with tetratricopeptide repeats 2)
- EZR (ezrin)
- GNPDA1 (glucosamine-6-phosphate deaminase 1)
- DSPP (dentin sialophosphoprotein)
- EPB41L5 (erythrocyte membrane protein band 4.1 like 5)
- PLK2 (polo like kinase 2)
- PLEC (plectin)
- TRPS1 (transcriptional repressor GATA binding 1)
- PCED1B (PC-esterase domain containing 1B)
- RACK1 (receptor for activated C kinase 1)
- EXOC4 (exocyst complex component 4)
- SF3B1 (splicing factor 3b subunit 1)
- MYO5B (myosin VB)
- ROCK2 (Rho associated coiled-coil containing protein kinase 2)
- LDHA (lactate dehydrogenase A)
- TPI1 (triosephosphate isomerase 1)
- KTN1 (kinectin 1)
- MYADM (myeloid associated differentiation marker)
- GAREM1 (GRB2 associated regulator of MAPK1 subtype 1)
- HSPA8 (heat shock protein family A (Hsp70) member 8)
- UTRN (utrophin)
- RAD51B (RAD51 paralog B)
- PLA2R1 (phospholipase A2 receptor 1)
- TMC5 (transmembrane channel like 5)

Decreased expression (100):
GAPDH, HSP90B1, TXNRD1, HSPA5, RPLP1, RPLP2, FTL, RPL23, SLC7A11, RPS11, GARS1, NAMPT, RPS16, RPS24, RPS6, GPRC5A, RPS19, PLAUR, RPS23, PDIA4, ACTN4, RPL28, SPRED2, GCLC, TPT1,
CANX, RBM39, TMSB10, PABPC1, STK24, TNFRSF10B, DNAJC3, RAD21, RPS5, PIK3C2A, TAF1D, BCL2L1, GOLGA4, ITPKC, P4HB, RPL32, PDIA3, TM9SF3, RB1CC1, RHEB, PAN3, UBE2D3, RAB1A, VMP1, WASF2,
RPL8, RPL36A, ARL5B, MYL12B, KMT2C, ADARB1, HMGB1, SBF2, TNFRSF21, RPS15, COG5, ZFAND3, SLC45A4, ADAM17, RPS21, BIRC6, UBE2B, JMJD1C, RAB7A, NFKBIZ, KDM3A, PNRC1, YWHAZ, CALR, GSK3B,
COPB1, NIBAN2, DSCAM, EIF1, ASNS, HM13, CCNL1, NFE2L2, C6orf132, ITGB1, RPS25, CCNI, RABGEF1, WWC1, GFPT1, RLF, ZMYM2, TMEM41B, SENP5, CTNND1, CTNNA1, NUP58, ANXA11, OGA, RTN4
